Gene list: PTGS1
Species: Homo sapiens
Database: Harmonizome dataset LINCS L1000 CMAP CRISPR Knockout Consensus Signatures
Description: prostaglandin-endoperoxide synthase 1 (prostaglandin G/H synthase and cyclooxygenase). This is one of two genes encoding similar enzymes that catalyze the conversion of arachinodate to prostaglandin. The encoded protein regulates angiogenesis in endothelial cells, and is inhibited by nonsteroidal anti-inflammatory drugs such as aspirin. Based on its ability to function as both a cyclooxygenase and as a peroxidase, the encoded protein has been identified as a moonlighting protein. The protein may promote cell proliferation during tumor progression. Alternative splicing results in multiple transcript variants. [provided by RefSeq, Jan 2014] (NCBI Entrez Gene Database, 5742)
Link: https://ncbi.nlm.nih.gov/gene/5742
Set type: gene perturbation
Association: gene-gene associations by differential expression of gene A following perturbation of gene B
Measurement: gene expression by L1000 assay

Increased expression (249):
SSBP2 G0S2 DKK1 HS2ST1 SPRED2 MT1X CYP1B1 MMP7 MT1G NT5E CHAC1 APOD H2AC6 IFI6 IPO13 GEM TSPYL5 S100P NAMPT PHLDA1 SMURF2 PROM1 HSPA1A GABRP H2BC12
CILP PLIN2 MT1H MT1E PCDH9 HSPB1 MYB MT1M CD9 MT1HL1 PCP4 RRAGD DYNLL1 BCL2A1 VTCN1 RGS4 IGFBP5 ALCAM NEAT1 H2BC5 MT1F BMP4 BTF3P11 SLC38A1 LAMP5
RND3 PRKAR2B SAT1 SCG5 SCN3A MNAT1 RAD23B THBS4 POU2AF1 TFPI2 ALDH2 PELI1 TYMS ECM1 DNAJA3 GPRC5A SMYD3 NUDT9 SFRP4 HMGA1 PRSS3 CTBS ARHGAP29 NFAT5 MS4A1
GBE1 SERPINE2 DUSP4 S100A11 PENK EFHD1 PITX3 SH3YL1 TESC PTK2B LOXL1 IFI30 ACSL3 LEF1 AREG CCNA2 ICAM2 ALOX5 RRAGA RHOBTB3 CEMIP ZMAT3 COL2A1 MICB IKZF1
SLC5A6 DPEP1 KRT19 QPCT GSTM3 P2RX5 DUSP6 RHOB RANBP6 CHI3L2 PLBD1 LYN TRAF4 CEP15 CMAHP MAL KANK1 TIPARP CYTH1 CD82 MYBL1 RGS17 SFRP1 IFIT5 CDKN1A
CXCL3 GADD45A TNFSF4 S100A12 ATP6V1D OAT CLDN3 TPD52L1 TIMP1 TXNIP GNG5 MFAP3L DDIT3 MZB1 KYAT3 RRAS2 SPRY2 AMIGO2 MGP SNHG32 CKS2 TLE4 LTF DHRS2 GAS7
DCN CTSE NPR2 OSBPL9 SERPINB2 LYZ HSPH1 INPP4B RFC5 SERPINA3 ZNF281 MMD BBX INHBA MAP2K1 ZSCAN18 TEX10 ZBTB16 KLF2 ISG20 GARS1 HTR2B CCNG2 EGR1 IRS1
VCAN GLB1 ZBTB10 CXCL12 RNASE3 ISG15 BIRC3 NPY ZBTB18 PNMA2 LPIN1 GLRX2 CALB1 CDK8 TSPAN5 SMAD3 S100A8 KRT7 DNAJB2 ARHGEF9 CDC42EP3 RGS2 ZBTB38 ADH1B STAG3
C7 MT2A LCN2 STK38 SRPX HSD17B12 TIMM9 TAP1 PSMB9 FAM222B IL1B TREM1 ALOX15B EAF2 CCL20 SCPEP1 FHIT ZFP36L1 ERP44 ENC1 VEGFC CADM1 ELOVL1 H1-2 NIBAN1
HEXB GPX7 IL6ST EMP1 RECK ERGIC2 TRPS1 ADM CR2 RAB29 GLRX ADAM9 SSX2IP MFHAS1 GDF15 PFDN6 NUP58 DNAJB1 PTP4A1 CD38 HNRNPA0 TMBIM1 ACSL1 CTH

Decreased expression (250):
SELENOP, ANOS1, SPON1, FGFR3, PRDX2, PLK1, COG7, ETFB, SHTN1, SELENBP1, RPS4Y1, A2M, SLC6A8, BHLHE41, FIS1, COXFA4L2, LGR4, GABRE, SEPTIN10, RUNX3, CAVIN3, COL4A5, C1QA, SOWAHC, CALD1,
EGLN3, NELL2, RGCC, ADAM28, ENPP2, CDC42BPB, ADO, NQO2, TNFSF10, CLCA4, RASIP1, MTA1, OLFM1, UGT2B17, SERPINB4, SOX11, RPL10, RGS5, NEFH, NES, KIF1B, MFAP2, TGM2, PRKDC, PDLIM1,
PER3, ABCG2, SNX7, WDR7, FOXM1, SI, MYO1D, C1QB, CGA, COL4A6, LAPTM4B, PTPRZ1, CELSR1, PAK1, MAP2K6, THBD, MCM5, STON1, AKAP8, PLAT, FCGBP, SERPINB3, KDM5D, CLCA1, ZG16,
SLC47A1, SPINK5, MYBL2, PYCARD, SRSF6, FXYD6, KRT17, PIH1D1, PBX1, AKR1B10, FAM114A1, CHST1, LPCAT1, PI3, TFF1, NPTX2, CDCA3, PDHX, CLNS1A, CALML3, SEMA6A, BCAT2, OBSL1, PRC1, PITX1,
RNPS1, CDCA4, ARAP3, IDO1, ADAMDEC1, MCF2L, IFI16, NVL, EIF1AY, SLC25A1, IFITM3, SPRR1A, CHGA, SLC17A4, DNASE1L3, CCR5, LIMCH1, COL7A1, AHNAK2, ADCY2, SLC6A3, LEPROTL1, MS4A12, CAMK2N1, PAK4,
ARHGAP17, ZBED1, SHROOM2, MARCHF1, VASH1, ACVR1B, HNMT, AQP3, RREB1, RTN2, ELAVL1, NXN, RNASEH2A, KIF20A, RAB38, BBOX1, LY6D, OLFML2A, L1CAM, SNRPA, VANGL1, PHB2, SLAMF7, GALNT6, MYH11,
HAUS4, CPS1, KRT13, PCGF2, WNT5A, GZMA, ASPM, CENPF, RGS1, MLEC, AGT, PSMD10, FLT1, ERBB3, RUSC1, MAP7, SOX13, CLTC, GPC1, LAMP3, CHN1, PRL, NR4A2, GSTT1, CXADR,
PHF10, GIPC2, SNCAIP, AKR1B1, TAF9B, TP63, CENPE, PCSK6, YBX3, TENT4A, LIG1, CCNF, TMEM255A, LRP2, CLEC10A, LUC7L3, MPZL2, SERPINF1, MAST4, SLC17A6, ALDOA, SNRPB, TMEM45A, COPA, FZD5,
PAFAH1B3, PCK1, ITPK1, SPRR1B, PTN, FTO, P3H2, CHKB, KRT6A, CARD10, TACC3, WDR70, HOXD1, NCAPD2, NLGN4X, WFDC1, TEAD4, TNS3, TMEM204, ACOT7, PCDH17, KRT16, CD40, TIMP3, SLC1A3,
SERPINB6, USP13, PPP2R3A, SYNPO, C1orf115, ZNF532, PIR, HMGCS1, TNC, CYP2A6, KIF23, SMCO4, NUAK1, DDX3Y, HMGN2, PI4KA, IL10RA, GSTA1, CH25H, IQGAP1, PPFIBP2, SLPI, NHERF1, LAMA4, GUCA2A
